# CPC009 PC3 6H-BRD-K77547920-10.0

Organism: Homo sapiens
Source: Enrichr library LINCS L1000 Chem Pert
Set type: genes differentially expressed after treatment with a drug or compound
Resource: https://clue.io/

Up-regulated or higher (28):
DICER1, HSP90B1, BSPRY, B3GALT1, SMC1A, RAP2A, IFNA2, EDA, NREP, POLG2, HOMER2, UBE2L6, HSPH1, ADH5, PHGDH, WASHC3, AKAP8L, IGHM, STIMATE, UBE3B, ATG4B, SMNDC1, MELK, RITA1, VIPAS39,
CYP51A1, ATP6V1E1, FN1

Down-regulated or lower (22):
EGFR, MAPKAPK2, AURKA, DUSP3, PAFAH1B3, DDX3X, CARMIL1, ADAMTS7, RECK, YRDC, ASIC2, SPAG7, LSR, ANKRD2, NPRL2, AKR1A1, ALDH7A1, IRF5, DNAJB1, STAT5B, CDK16, NUS1P3
